Cell-essential genes in NMC-G1
Homo sapiens, BioGRID ORCS

Genes with a Scaled Bayesian Factor (BF) greater than 0 were identified as fitness genes (hits) for this cell line in this CRISPR screen. The modified BAGEL analysis computed gene-level BFs by the sgRNAs by averaging them instead of summing them. A 5% FDR threshold was used.

Cells: NMC-G1 (Astrocytoma Cell Line)
Setup: Timecourse, 14 Days
Phenotype: cell proliferation
Library: Human CRISPR Library v.1.1 (CRISPRn, knockout, Cas9)
Format: Pool, negative selection
Genes scored: 17995
Analysis: BAGEL
Hit criterion: Score.1 (Bayes Factor) > 0.0
Study: Behan FM (2019), PMID 30971826

Hits (703):
UBA52, SNRPG, SNRPE, RPS3, RPS28, RPS20, RPS15, RPL7, RPL37A, RPL34, RPL3, RPL26, RPL23, RPL21, RPL18A, RPL15, RPL10A, RGPD6, PSMA6, PRAMEF6, NOP58, KIF11, FAM86B1, EIF1AX, AURKB,
PSMA2, RPL5, RPS7, PUF60, COPB2, PLGLB2, PSMB3, CDC27, SRSF3, RPL36, WDR43, RPS8, RPA1, SUPT16H, CCT3, SNRPA1, RPL27A, RPL30, HNRNPK, SMU1, RPS19, NOP56, POLR2A, MAK16, PSMB4,
DARS1, KIF18A, SRP54, RPS21, SF3B6, GTPBP4, RPL8, COPS5, SF3B5, RPS12, EIF4A3, RPS11, TRAPPC3, SNRPF, WEE1, POLR2B, H2BC7, RPL6, SARS1, PHF5A, PSMC5, XRCC6, H2BC3, RPS18, RPL17,
GNL3, BIRC5, SNU13, HAUS3, RPLP1, SF3A3, NUCLEOLIN, RPS5, PRELID3B, PAFAH1B1, NUF2, PLK1, PSMA1, COPB1, POLR3B, UBL5, RPL32, WDR1, RPS15A, RBM17, POLR1F, RRM1, DDX21, TERF1, RPL7A,
MAD2L1, LSM3, RPS16, HSPE1, PRPF38A, PSMA3, H2BC15, UBTF, RBX1, PHB1, CHMP2A, CARS1, POLR3A, RPL31, RPS14, SNRPD3, LSM5, RPS4X, UBE2D3, RPL11, PSMC3, PSMA5, RBMX, SEC61A1, PPAN,
PYROXD1, GINS1, CDC42, NARS1, PDCD2, SBDS, RPL12, NIP7, PSMC6, RRN3, NIFK, RPL35, RAN, GPX4, CRNKL1, RPL23A, EPRS1, FARSB, RPL36A, RPA3, AARS1, EIF3F, DONSON, NPM1, RPA2,
SS18L2, CHEK1, VCP, DDX47, PPIL2, NSF, RPS24, SNRPD1, ACTR2, UBE2I, ATP6V1B2, TICRR, ORC6, DAD1, POLR1B, RPS23, CDK9, POLD1, MED11, COPA, SF3B3, RPS27A, EFTUD2, WDR33, NUTF2,
INTS11, KAT8, PSMC4, ILF2, PRPF38B, RAD17, RPL38, RRP9, SRSF2, FCF1, ATP6V1E1, RIOK1, CCT8, POLR2F, RGPD2, PRPF31, ISG20L2, YJU2, TCP1, CCT6A, RPSA, SRSF7, MED28, TOP2A, LSM7,
SPOUT1, GTF2E1, CDK1, PRPF4, KIF23, GARS1, MPHOSPH10, EXOSC9, CNOT3, SSU72, PSMD6, DDX56, RPL35A, PSMB1, WDR75, KIN, MAD2L1BP, CSNK1A1, RPL14, CDC26, POLR2G, COPE, XAB2, PSMB2, MED14,
ZNF98, PSMD11, SSX4, KANSL2, KRTAP5-10, SDAD1, CKAP5, KRTAP4-11, NOL12, MED20, ACTL6A, SSX2, BANF1, NUP160, IFNA4, DTL, CDC45, COPS2, PPP1CB, SNRPB2, PES1, MRTO4, DHX15, HCFC1, PSMB7,
RSL24D1, IFNA21, GGTLC2, NMD3, CCND1, ANKLE2, PRELID1, NPIPA5, GPN1, EEF1B2, RPL13, RGS13, SF1, EEF1A1, UPF2, NAT10, BYSL, KARS1, RASA4, EIF3A, TUBB, POLR2H, NDUFC2-KCTD14, SMC4, CLP1,
COPZ1, HNRNPL, PSMD3, HAUS1, TINF2, NAPA, RMP64, PRPF19, RACGAP1, RASA4B, CTAGE9, FBXO5, YBX1, NXF2, INCENP, NSA2, BCCIP, CDC123, PPP1R12A, EIF4E, H2AC14, ACTR10, MED31, DDB1, QARS1,
IPO13, CDT1, VPS25, TSR2, POLR2C, KCMF1, MED17, NAA50, SKA1, ZNG1C, IARS1, SPC25, CTDP1, RPS13, PAM16, PFDN2, RPL27, RPL19, CDC5L, PAK1IP1, USP17L5, RRP15, ERH, CDC20, DBR1,
NEDD8, LTO1, U2SURP, PHGR1, AAMP, RAB40A, CSE1L, RPS25, HTATSF1, PGGT1B, SENP6, GABPB1, DENR, UBB, DDX54, RAD51, GINS2, DNAJA1, IMP3, RRM2, KRR1, ANAPC4, RPL4, USP5, RIOK2,
CDK7, EIF2B2, WDR3, SEC61G, EIF2S1, DNM2, CDC16, TAF1B, INTS8, U2AF1, RACK1, FIP1L1, GNL2, MTBP, ALG11, CHMP4B, VCX2, USP7, NOL9, H2BC4, LSG1, NAA38, CCNH, RPL18, TOP1,
RPL28, MED6, ATP6V1G1, ESPL1, TRIM49D1, CENPE, DHX37, GTF2B, ANAPC1, KRTAP5-11, NOLC1, PEX13, UTP25, NCBP2, TSR1, RPLP2, SRP19, MFAP1, RPL7L1, EIF3B, KRTAP9-4, HEATR1, SNRPB, UTP11, PSMC2,
RABGGTB, BCL2L2-PABPN1, ITGAV, NAA15, POLR2E, EIF3I, GSPT1, CIAO3, SF3A1, 729574, MARS1, ATP6V1A, IGBP1, CPSF3, CWC22, EFL1, ATP6V0C, ALG1L1P, PHB2, TUT1, BMS1, PDCD11, ARIH1, TBC1D3F, INTS9,
ABCF1, CDC7, THAP5, SNW1, GABPA, BAK1, LAS1L, KRTAP5-6, NUDT4, MIS18BP1, TOPBP1, DDX55, RHEB, TARS1, UFD1, RPLP0, UBE2M, HAUS4, WDR46, EEF2, PWP1, WDR82, RRP1, GINS4, MCM2,
EIF3CL, CCT7, TOP3A, RBM39, EIF1AD, ARF4, PNO1, ARL2, DR1, CHAF1B, KPNB1, POM121C, RPL13A, ALDOA, EIF4A1, DDX18, RSL1D1, BCL2L1, NVL, NOL6, FKBP1A, CHMP6, RTF2, TTC27, TUBA1B,
ITGB5, DDX49, SUPT5H, RBBP6, ZNF593, NOP14, H2AC15, DKC1, PMPCB, ZNG1A, BOP1, CDK6, CTCF, SPINK14, RPS6, PPP1R7, ACTR3, IFITM3, UTP6, PKMYT1, NPLOC4, FAM133B, WDR18, TBL3, MOB4,
DPY19L4, AQR, VEZF1, DUT, PGAM4, UTP4, SPC24, CDC73, SRBD1, GNL3L, BTBD7, POLE2, CENPC, THOC2, USP39, NEDD1, BNIP3, SAP30BP, SRSF1, SPDL1, PSMD4, MTREX, UBE2C, U2AF2, KRTAP5-8,
KIF18B, TRMT112, RPP14, LARS1, SMC3, INTS6, NOP16, EXOSC7, DDX10, SCFD1, KRTAP4-2, RCL1, SGO1, RPF1, ATR, PCBP2, MCM10, TAF1A, BOLA3, DHX16, SKAP2, RRP12, UBE2D2, MASTL, PSMD2,
EIF1, RPP38, MED4, MIX23, DPH3, RAMAC, UBA1, SNAPC1, EIF3J, SSB, NHP2, PPA1, DNTTIP2, EIF2S2, FBXW11, FTSJ3, PSMD14, USPL1, CRIPTO, RPAP1, SF3B1, VARS1, POLR2L, C3orf38, FBL,
HMGCS1, LUC7L3, RNPS1, WDR55, KPNA4, TUBA1C, UPF1, COX7C, INTS4, NOC4L, INO80, CDC6, NOB1, SSRP1, TXNL4A, KRTAP5-7, PPP4C, ABCB7, INO80B, TFDP1, YWHAE, MCTS1, HSPA8, SRP9, PRC1,
NUP98, CRKL, NCAPG2, ISY1-RAB43, EIF6, MDN1, PLK4, NCAPG, SPANXA2, PSMA4, ZBTB35, RPAP2, ELAVL1, INTS2, SBNO1, DDX52, DHFR2, TUBG1, PFDN6, SNRNP200, SNRPD2, BUD23, MCM5, FARSA, POLR2D,
PFDN1, DYNC1I2, RBM22, SPDYE1, NDC80, PLA2G10, EIF5, CPSF2, HSPD1, SLC35B1, LSM2, POTEI, MDM4, PSMC1, SNAPC4, SMC6, SMC1A, STRAP, SACM1L, RRS1, RPP30, UBE2V1, POLR2K, EIF3M, CCT2,
H2AC17, SPCS3, SDE2, NFS1, HAUS6, PRKRIP1, TIPARP, PPP1R11, CMTR1, CDK2, DENND10, POLR1H, NCAPH2, NCKAP5L, USP36, LLPH, POP1, AATF, ACTB, IMP4, DHX36, MED18, SRP68, XRCC5, HMGN1,
AK6, NUP93, ELAC2, EXOSC6, CCDC121, SMARCE1, GRWD1, GGPS1, TCOF1, CCDC38, PISD, CTDNEP1, BUD31, GPKOW, FSAF1, PHAX, PRPF8, NOL10, ATP2A2, URB2, KIF4A, TIMM23, HSBP1, HMGA1, ARL4A,
CCNK, FANCI, VIRMA
